Organism: Homo sapiens
Source: CM4AI KOLF21J CRISPRi Gene Perturbation Atlas, Harmonizome

Up-regulated genes (291):
ANKRD62, FMO3, SNRNP27, HEATR9, SERPINB1, IL11RA, SFTPB, CCNG2, ESPN, MINAR2, CLRN2, TMEM167A, OBI1, NRROS, DUSP22, GJA1, DNAJC22, SAMD10, TEX35, MDM2, RBM3, ADORA3, LRRC14B, C12orf42, TRIM22,
MTFR2, TZMP1, LMNTD1, CEACAM20, LYLDT1, ORM2, FBLL1, GATA6, TAS2R13, PSORS1C1, NAT10, C9, AREL1, ADTRP, SPATA45, LCN12, PNMA5, LIMK1, NAXD, MLLT3, OSR1, MTA3, SARDH, DNASE2B, PNMA6F,
NIBAN3, NHERF4, SPINK4, STING1, VPS16, POP7, UTP20, MOCS1, HPCAL4, ACTL8, SYNE2, WFDC9, CLCA2, ATAD3C, ENTPD8, C1orf53, LDHB, ICAM2, PARP10, DOCK8, SACK1C, ART4, KLHL34, C2CD4D, SPDYE4,
RXFP1, ZDHHC4, PIP5K1B, YWHAH, LILRB5, FUNDC2, SART3, GIP, UCK1, TMEM31, PLVAP, RAG2, TPSB2, TAFA3, LPO, PLEKHM1, TMEM208, CYB5R3, TAS2R46, ADCY4, SLC30A10, FBXO11, COL19A1, NPNT, TBX10,
STRC, PRND, CACNA1C, TCF19, PIP, MEIG1, DIPK1C, FOXL1, LYNX1, HSD17B13, SCNN1G, TFEC, BRAT1, BTC, CTSV, MYO15A, ARHGAP21, CTPS1, FBXO10, SLC6A1, DKK2, OSR2, DNALI1, DRD3, SRPK3,
NFE2, SYTL4, SCHIP1, RNF26, TMEM120A, SPINT3, RPL10, DYRK3, LAMP3, DNAH10, HORMAD2, PAPOLB, GJC2, PLPP7, SLCO1B3, CYB5R4, IL1A, MAP3K9, NT5DC4, IER5, CAPN9, MPP4, PPEF2, CMTM2, ZNF683,
BAHCC1, FIP1L1, DAPL1, MUCL3, TDRD6, PKP1, RNF180, TREX2, CPB1, ASB9, INHBC, STMND1, CLCF1, ADH1A, BSND, BABAM1, OR2L2, OR52E5, GYPB, IMPG1, TMPRSS15, ZNF98, TTC34, HEY1, CD1D,
SLC25A4, PLB1, ARL5C, SELENOW, UNC45B, TREH, RPL27, CCND2, NPIPB8, PLA2G4E, GSTT4, B4GALNT1, TAS2R19, TNIP3, IL31RA, TMEM225B, LOC102724877, TCF21, FAM228A, PRAP1, LOC124906892, ABI3, ZC2HC1B, TMBIM6, RPL11,
KRTAP13-4, RPSA, LRIT3, UCP3, S100A7, CAMK2B, BLNK, ADGRL1, FBXO40, SPATA9, TXNIP, CCDC38, SIM2, BEST3, GSPT2, GPR139, TEX38, FXYD3, DNAH12, RPL34, HNF1A, PDPN, ZPBP, SH2D7, IFNGR1,
PXT1, UGDH, A4GALT, PTCH2, GCSAML, RXRG, MT1H, PPP2R3B, WT1, EZHIP, CST1, VPS8, RBBP5, TNK1, HP, RIT1, CRACDL, DONSON, IFIT2, AOC3, SLC6A4, RSPO1, SLC43A2, DAZL, ZNF527,
OOSP1, COL6A5, NR2F6, EOLA1, TEX22, CSH1, CFAP206, H3C14, CYP2D6, TMEM200C, GABARAPL1, IL23R, PHOX2A, SELENON, CHIA, CLEC7A, APOH, PTPRC, OR56A4, CEP290, CAPN14, ABCB11, HES7, RPS8, FAM167B,
DRG2, FNDC5, RAB13, MTUS1, PIR, TIMM23, ASCL3, GIMAP2, CTXND1, ALG10B, CCN6, CCDC170, PNPLA6, NCOA3, IFT74, PSPN

Silenced gene: HERC2
